CPC012 HCC515 6H-BRD-K83355732-10.0
Homo sapiens, Enrichr library LINCS L1000 Chem Pert

Set type: genes differentially expressed after treatment with a drug or compound
Resource: https://clue.io/

Up-regulated or higher (46):
ADA ADRA1A ANAPC5 AOAH APBB2 APOA1 ARFRP1 ARL3 ATP2C2 BAHCC1 BPESC1 CD8B CNNM3 COL11A1 COPS8 DSP ELK4 ENPP1 EPHB1 FAM234B FERMT2 FPGS GNA15 GNG5 GYG2
IL12A IL15 IL16 IL21R ITGB3 JAKMIP2 KCND3 KLK13 LHX1 NPHP4 NR2F6 NR4A2 OR3A3 PLEKHH3 PMPCA PNLIPRP2 PTMA RAB11FIP2 SOX11 ST3GAL6 TANK

Down-regulated or lower (37):
- DICER1 (dicer 1, ribonuclease III)
- DNAJC9 (DnaJ heat shock protein family (Hsp40) member C9)
- ELF5 (E74 like ETS transcription factor 5)
- CYP2A7 (cytochrome P450 family 2 subfamily A member 7)
- CDC14B (cell division cycle 14B)
- IPPK (inositol-pentakisphosphate 2-kinase)
- ITPKA (inositol-trisphosphate 3-kinase A)
- CTNNA1 (catenin alpha 1)
- CENPC (centromere protein C)
- EML3 (EMAP like 3)
- DBP (D-box binding PAR bZIP transcription factor)
- IL13RA1 (interleukin 13 receptor subunit alpha 1)
- KYAT3 (kynurenine aminotransferase 3)
- KLHL27 (kelch like family member 27)
- INF2 (inverted formin 2)
- ADAM23 (ADAM metallopeptidase domain 23)
- CEP104 (centrosomal protein 104)
- GGCX (gamma-glutamyl carboxylase)
- GALR2 (galanin receptor 2)
- ITGA7 (integrin subunit alpha 7)
- B9D2 (B9 domain containing 2)
- NTRK2 (neurotrophic receptor tyrosine kinase 2)
- ASAH1 (N-acylsphingosine amidohydrolase 1)
- CDKN1A (cyclin dependent kinase inhibitor 1A)
- ITGB2 (integrin subunit beta 2)
- CACNB1 (calcium voltage-gated channel auxiliary subunit beta 1)
- CUL9 (cullin 9)
- CBLB (Cbl proto-oncogene B)
- ARMH3 (armadillo like helical domain containing 3)
- CELA2B (chymotrypsin like elastase 2B)
- PLA2G2E (phospholipase A2 group IIE)
- ING1 (inhibitor of growth family member 1)
- BCL2 (BCL2 apoptosis regulator)
- FOXM1 (forkhead box M1)
- CUL4B (cullin 4B)
- ARHGDIA (Rho GDP dissociation inhibitor alpha)
- HFE (homeostatic iron regulator)
